BRD-K99818283_PIK-90_THP1_6.0_h_10.0_um
Homo sapiens, Harmonizome dataset LINCS L1000 CMAP Signatures of Differentially Expressed Genes for Small Molecules

Set type: small molecule perturbation
Association: gene-small molecule associations by differential expression of gene following small molecule perturbation
Measurement: gene expression by L1000 assay

Increased expression (59):
1060P11.3 ADAT1 ADGRF5 ADIRF AMIGO2 ARMCX1 BLNK CCNG2 CD40 CDK19 CLC CLIC5 CRABP1 DPYSL2 EGFL6 EMP2 EPAS1 GATA3 GJA1 GNG11 GRIA2 GUSBP3 HEPH HNMT HOPX
HPGD HSD17B11 KLHDC2 LEFTY1 LPAR6 LUM MAP3K7CL MEF2C MT1M MTMR11 MUC2 MYBL1 MYBPC1 NEAT1 NTRK2 PBX1 PDE1A PLCB4 PLS3 POSTN RTN2 SEMA6A SLC12A2 SLCO3A1 SPINK4
TARP TFPI TRD TRDV3 TRPS1 TXNIP TYRP1 UBE3B VTCN1

Decreased expression (68):
ACSL1, ACTN1, AKAP12, ALDH1A3, AMD1, ANPEP, ASRGL1, ATP13A3, CCDC86, CDCA4, CIAO3, DDIT4, DEFB1, DNAJC2, DPH2, EXOSC4, FAM3C, FKBP1A, FLRT2, FOSL1, GNL3, GRPEL1, HES1, HOXB2, INHBA,
IRF4, KAZN, KLK10, LAPTM4B, LRRC59, LTF, MAFF, MIEF1, MRPS2, NIPA2, NME1, NOLC1, NOP16, ODC1, PLAT, PLEKHB2, PLTP, PPAT, PRKAR2B, PRNP, PTDSS1, PTRH2, RBP1, RHOB, RRP1B,
RRS1, SCARB1, SERPINB3, SERPINF1, SLC19A2, SLC1A4, SLC44A4, SLPI, SORD, SPON1, SRM, SYBU, TCN1, TIMM17A, UBE2G2, UBE2S, UGCG, YRDC
